# CRCGN009_HEPG2_24H:L04

Organism: Homo sapiens
Source: Harmonizome dataset Carcinogenome Chemical Perturbation Carcinogenicity Signatures
Set type: small molecule perturbation
Association: gene-small molecule perturbation associations by differential expression of gene following small molecule perturbation
Measurement: gene expression by L1000 assay

aspirin 4.97 um perturbation at 24 h in HEPG2 (Carcinogenome)

Increased expression (25):
UBQLN2, GPATCH8, CHMP6, GPER1, JADE2, MAP7, P4HTM, SQOR, PAF1, BAD, STIMATE, ANO10, LPAR2, WDR7, GATA2, RRAGA, RRS1, GSTZ1, CARMIL1, KIF20A, ABCC5, MICALL1, SOCS2, RABGGTA, MLLT11

Decreased expression (19):
ZNF586, IARS2, ST6GALNAC2, SLC7A5, ITGAE, HERPUD1, DHRS7, UGDH, PRPF4, RGS2, PPP2R3C, ZNF134, TEX30, DNTTIP2, PDS5A, FGFR4, ZNF257, ZNF551, NR0B1
